Organism: Mus musculus
Source: Enrichr library RNAseq Automatic GEO Signatures Mouse
Set type: genes differentially expressed between conditions of a GEO RNA-seq study

Up-regulated or higher (250):
Kpna2 B3galnt2 Pold3 Egln3 Tbc1d24 Gca Emilin1 Abca8a Mkln1 Onecut1 Ccl9 Brox Galnt2 Plxna1 Hdhd3 Gba2 Atp6v0a2 Irak4 Dhx15 Trim21 Gm12191 Nbea Rpl23 Nrn1 Selenos
Alas1 Sys1 Rtn4rl1 Ftsj1 Gm10443 Prex1 Polr3f Tspyl4 Elovl2 Adgrl2 Rps4x Bicd2 Lbr Nfkbiz Actg1 Tmx3 Mtf2 Srm Tent2 Cox20 Pah Slc39a10 Atp5pf Notum Serpina7
Pola2 Fbxl5 Zfp146 Cyp1a2 Hax1 Gm9385 Gvin2 Srp9 Apom Cyp4f14 Tat Blvra Gstm3 Ndrg1 Cers6 Ccnt2 Gm14296 Ppid Lratd2 Hypk Rpl37 Tcp1 Paics Tmem209 Slbp
Slc16a12 Rpl35rt Arfip1 Rrp8 Jkamp Ddx28 H4c14 Spcs2 Rcan1 Orai1 Ash2l Nup58 Dennd11 Rps2-ps10 Mark2 Cyp2c50 Rps25 Idh3a Ubb-ps Spidr Cyp7a1 Sdhaf1 Nup98 Bckdhb Klhdc2
Gm13341 Fcgr2b Ces1b Mgat4b Usp6nl Gm15501 Scd2 Acmsd Gstm2 GM28046 Cyp2c29 Capn10 Tuba1b Golga1 Dnajc15 Rps21 Slc16a10 Tomm5 Alg11 Rnf145 Ficd Pde3b Ahr Usp18 Rnf121
Sft2d1 Slc3a2 B4galt7 Lamc1 Arhgdia Fubp1 Ciapin1 Ostc Ankrd10 Prpf4b Etf1 Rdh9 C1galt1 C1qc Tmed2b Mob3a Pgap1 Dnajc5 Smim12 Postn Srsf1 Psmg1 Nol8 Thop1 Mapk1
Sfxn2 Aqr Atp5mc2 Sult1a1 Cdc42se2 Otub1 Cyp2c37 Rps23-ps1 Slc35b2 Lyz2 4921513D11RIK Arglu1 Cyp2e1 C5ar2 Igfbp2 Prss53 Imp4 Avpr1a Sf3a3 Glul Heatr1 Rabggta Dgkz Jpt2 Rpl17-ps9
Rpl39 Cyp39a1 Pde4b Cpsf7 Abcc9 Gfpt1 Gnl3l Pip4k2c Dusp6 Lhpp Bub3 Cpa6 Rbm10 Rpl36a Ndufaf6 Arfip2 GM20425 Samd1 Gnpnat1 Rps29 Gatm Cxcl16 Cops7b Cyp2c68 Gm4735
Mrps2 Tmem41b Amd1 Tmem165 Rpl15 Pfas Eif2b3 Tfg Cbr1 Cdc16 Adamts1 Mmp14 Ranbp3 Ppm1g Gpaa1 Mak16 Colec10 Ftl1-ps1 Stxbp4 Ccnd2 Nle1 Tubb5 Lpl Gpbp1 Ppp1r10
Armc8 Nup188 Fem1a Rnf168 Fbxl18 Gmps Tmub1 Tfrc Zfp946 Pfdn2 Acnat2 Atp6ap1 Erc2 Akr1c6 Phf20 Cry1 Gde1 Zbtb33 Hsd17b6 Ifi27 Sf3b3 Cyp2c54 Oxnad1 Raph1 Ddx21

Down-regulated or lower (250):
Atoh8, Tbc1d4, Gm12895, Pigc, Cdc40, Slco2a1, Gga1, Stab1, Zfp874a, Sart1, Slc12a6, Nup210, Serpina12, Klhl24, Ccdc174, Gm12896, Cyth3, H2-Q10, Cyp2d9, Pxn, Ltbp4, Gm4956, Alg9, Ppara, Lsm1,
Parva, Sash1, Flcn, Sack1h, Arln, Cyp8b1, Slc25a33, Ankrd11, Cblc, Tbc1d12, Ccdc171, BC026585, Cfap68, Mup9, Abhd3, Gm21992, Sil1, Rpl18-ps1, Rpl35, Ptpn23, Rab40c, Armc9, Col14a1, H2-D1, Ube4b,
Acp5, Celsr1, Ftcd, Gm28557, Tmc6, Mettl26, Atg16l2, Ssbp3, Setd4, Abtb1, Lrig1, C1s1, Tcf7l2, Fto, Tpst2, Flot2, Col1a2, Angptl4, Tbl1xr1, Aifm3, Xpo4, Marchf2, Mtr, Prg4, Dipk1a,
Zfp1009, Tcp11l2, Tle2, Slc33a2, Afmid, Fbxw9, Hykk, Mrps10, Rbm47, Spns2, Sphk2, Acp3, Dnase2b, Map3k3, Slc25a32, Pyroxd2, Mrtfb, Nadsyn1, Ephx2, Snap29, Cebpa, Id2, Foxn3, Lsm14b, Stradb,
Lipe, Angptl2, Ppp2r5c, Iffo2, Zfp125, Tmem140, Cadm4, Gm14387, Rex1bd, Emc9, Mycl, Syne3, Copz2, Tfpi, Tmem19, Chmp1a, Bcar1, Mylk, Nop16, Aen, Zbtb16, Cyp2f2, Ankrd46, Mup17, Mrps33,
Cgn, Ctdsp2, Cry2, Nfix, Kdm5b, Tmem184a, Alas2, Pgk1-rs7, AC149090.1, Fhip1a, Pex6, Gvin1, Gins2, Gm15429, Bhmt1b, 1810055G02Rik, Hnf1a, Hgfac, Bcr, H2-K1, Cyp2a12, Pigl, Peds1, Cux1, Spen,
Tle3, Robo1, Mpst, Alg5, Dpy19l3, Tet3, Aspg, Cyp26b1, Zfp871, Antxr2, Zfp36l2, Junb, Gata4, D17H6S53E, Nhsl3, Xpo6, Tent5c, Dhx35, Spred2, Smlr1, Fastkd5, Myef2, Zfp655, Abl1, GM10491,
Katnip, Gm13736, Sanbr, Zfp410, Lrrc28, Scaper, Gab1, Plcl2, Phyhd1, Aatk, Tada3, Blm, Pnkd, Stk11ip, Prnp, Cdc23, Alpl, Slc25a47, Wrap73, Klf11, C87436, Fbxl20, Bmf, Sin3a, Clcn2,
Elac1, Depp1, Hps4, Rfx1, Mtmr10, Cilk1, Scap, Hnmt, Slc8b1, H1f4, Rpl36a-ps2, Micu2, Smarca2, Agtpbp1, Pcdhgc3, Slc2a9, Ercc6, Fbxw11, Mycbp, H4c12, RP23-402O17.1, Blzf1, Slc25a34, Cdc37, Mapk15,
Stau1, Ldhd, Mpdz, Glcci1, Vars2, Creb3l3, Gle1, Tacc2, Ccng2, Emsy, Tmbim1, Vps41, Wbp4, Fahd2a, Ddit4, Igfbp3, Atp9a, Dennd4a, Ube2h, Specc1l, Gm9826, Cyp2d37-ps, Mup3, Zfp945, H1f3

Gene set: Reversible M6Am Cap Stability GSE78040 1
Study: GSE78040
